Organism: Mus musculus
Source: Enrichr library HDSigDB Mouse 2021
Set type: gene signatures collected for Huntington's disease research
Resource: https://www.hdinhd.org/

Genes (201):
Gjc2, Gpr62, Mri1, Ebf1, Hmgn5, Rps20, Tmpo, Lpp, Pdgfd, Cp, Ppp1r3e, Ranbp17, Optn, Rbbp6, Fmod, Sap30, Wapl, Rbis, Npat, Usp18, Clec14a, Pgpep1, Chdh, Skap2, Zfp28,
Ddx46, Trmt2b, Pax6, Ifi35, Nav2, Parva, Sgms2, Scaper, Fbxo44, Rwdd3, Ifih1, Ifitm2, Zmym3, Nemp2, Cd70, Camk2d, Setd3, Mkln1, Lhfpl2, Txndc9, Mbtps2, Pcdhb3, Lcorl, Asl, Ggact,
Snx6, Fbl, Srsf7, Pop4, Pkib, Skor1, Xkr6, Tspan4, Gng11, Eif2s2, Sin3b, Cadm3, Ntf3, Rfc3, Srp9, Baz2b, Atp10d, Rnpep, Rcor3, Bnip2, Tcerg1, Rtp4, Guf1, Macrod1, Msn,
Smc4, Nfe2l3, Gbp2b, Pxn, H2ac4, Srd5a3, Rgs13, Rasgrf1, Cbx4, Ppihl, Angpt1, Sumf2, Zic5, Pde1c, Srsf6, Uncx, Mab21l1, Marcks, Rdx, Hpgd, Atad2b, Ehd1, Lama1, Fam13a, Dusp16,
Xpa, Ddr2, Fmc1, Psme1, Cks1b, Yy2, Cidea, Pard6g, Bex6, Cntn6, Cks2, Prxl2c, Nfya, St18, Cd82, Armcx5, Selenom, Acot1, Cd2ap, Nup98, Cdc23, Igf2, Serping1, Qsox1, Igfbp2,
Stat1, Nsd1, Snx12, Otud7b, Apod, Prdm2, Cast, Armc8, Lgals2, Nfia, Cirbp, Myt1, Sco2, Caprin2, Xpo4, Gbp11, Polr2a, Anapc1, Trnau1ap, Onecut2, Abca1, Ppp2r5c, Col9a3, Gadd45gip1, Ccdc82,
Tspo, Mtch2, Polg2, Ctbp2, Nmi, Rhoj, Hif1a, Ncor1, Ece2, Stk3, Bex1, Bmp5, Tgfbr3, Tipin, Kank2, Trim25, Meis1, Ppox, Lcmt2, Nfxl1, Tmem238, B2m, Trub2, Capn10, Zfpm2,
Ifit3, Etfbkmt, Hfe, Slc7a3, Zic3, S100b, Rprd1a, Ifit1bl1, Atf5, Mindy1, Hnrnpr, Parp12, Acy3, Nvl, Lgals3bp, Fahd2a, Sfmbt2, Mycbp2, Pla2g4a, Shmt2, Slc6a15, Smg1, Prrg1, Brca1, Xrn2,
Vim

Gene list: Genes Up-Regulated In Expression In Cerebrum Of 22 Wk R6/1 HD Mice GSE3621
Study: GSE3621
